# Serotonin

Organism: Homo sapiens
Source: Enrichr library LINCS L1000 Chem Pert Consensus Sigs
Set type: genes differentially expressed after treatment with a drug or compound
Resource: https://maayanlab.cloud/sigcom-lincs/#/Download

Up-regulated or higher (248):
RPA3, CDH2, TYMS, IDH2, JPT1, HNRNPD, GTPBP8, CA2, MYC, ZNF207, TUBA4A, CHMP6, SLC4A4, S100A2, SPARC, NRGN, CXCL14, HMGB3, HELLS, MAN2A1, MYL1, PSMD10, HNRNPM, POGLUT2, SPINK5,
PCK1, UPK1B, CHD9, PHACTR2, RGS1, NET1, HNRNPK, DEFB1, CAVIN1, PIMREG, CASP1, TCERG1, CREB3L2, ZWINT, KRT23, PLCB3, SDC1, ARHGDIB, TXNIP, PYCARD, STK10, RANBP1, SRRM1, SNRNP40, CCND1,
ADGRG2, TFDP1, HNRNPH1, COXFA4, RCAN2, FBN2, AZU1, NUP93, MOK, CYP4B1, TRIM22, HMGB1, SRSF1, RASA1, PCLAF, AQP3, MYCBP, TUBB3, CCN2, CDCA3, SUPV3L1, GRB14, CIRBP, CTSG, DKK1,
CKS2, KPNA2, SPRR1B, SRGN, RPL10, MAD2L1, MYBL1, ERBB2, CTPS1, CAV1, ELN, MARCKS, LY6D, AK1, FILIP1L, ADK, HPGD, BHMT, PCNA, ACTC1, TAF9B, TLE4, DAXX, CYTL1, HMGA2,
RRM2, KLF6, TRA2A, CYTIP, ACTB, LMNB2, IFITM3, PLK1, HMGB2, NPY1R, SPRR1A, CRYAB, ATP5MC3, PBLD, TCN1, DLD, AURKA, EXT1, CEMIP2, CXCL12, MT1E, FAT4, MBNL1, MCM4, CDC20,
PPIF, OXTR, AURKB, ENY2, NOLC1, DSC3, PRDX2, GSTA1, CCNH, CEBPD, ARG1, TNNT1, NFATC3, ANPEP, CNN2, RAB40B, CKAP2, CISH, PRG2, IFITM1, DYNC1LI2, MPO, CLC, MACF1, LMNB1,
ENG, LPL, MEF2C, CCNA2, TACSTD2, DUSP7, PRTN3, OXA1L, SMARCD2, GRAMD2B, TGFBR2, F2R, SPRR3, ZBTB38, CRIM1, SLIT2, PUF60, SFPQ, HAL, TSPAN12, MELK, PLEKHJ1, SPINK1, SERPINE2, KPNA3,
SRF, EIF5A, SF3B3, NUP85, PLAC8, ZNF217, CYC1, GJA1, PMAIP1, ENPP2, S100A7, KLHL9, AGT, TMEM47, IL7R, RC3H2, PCSK6, MCL1, KIF20A, TRAM2, NR2F2, TUBB4B, KPNA6, DDX21, TNNI2,
TSC22D2, LAMP5, PPIH, LSM6, CPA3, OPHN1, TTN, DNAJC9, NREP, ARID5B, FABP1, TCF7L1, CDCA4, SPRR2B, CAV2, PDZK1IP1, RTL8C, FST, PON2, AMOTL2, IFITM2, DLC1, DKK3, RBM3, PLK2,
JCHAIN, RHOBTB3, A2M, LSM1, RGS4, FTO, NAA15, NOTCH1, SFRP1, EIF5B, GAS1, ACTA1, GINS2, SERPINA7, DUSP1, ZYX, MDFIC, CITED2, HOXC6, BEX1, THBS1, PRC1, FZD2

Down-regulated or lower (241):
ABCB6, ABCG2, ABHD4, ADA, ADRB2, AGR2, AKR1C3, ALDH1A2, ALDH3A2, ANGPTL4, APOD, ARG2, ARHGEF2, ARHGEF3, ASNS, ASPH, ATF3, ATF4, ATP2C1, BCL2A1, BHLHE41, BIK, BMP7, BNIP3, C1QTNF3,
CA8, CADM1, CALCOCO2, CCN3, CCNB1IP1, CCNG2, CD163, CD1E, CD2, CD38, CD3D, CD86, CDCP1, CDKN1A, CHI3L1, CHI3L2, CHST11, CHST2, CLGN, CLU, COCH, COL11A1, COL9A2, COMP, CPD,
CPVL, CST1, CST3, CTH, CXADR, CXCL10, CXCL13, CXCL3, CXCL5, CXCL9, CYP1B1, CYTH1, DDIT3, DDIT4, DDX10, DEPP1, DNAJB1, DNAJC12, DSTN, DUSP5, EIF2S2, ENO2, ENPP1, ETNK1, F12,
FAM117A, FKBP4, FTH1, FUCA1, G6PD, GABARAPL1, GAP43, GATA3, GBP2, GCH1, GCLM, GDF15, GEM, GFPT1, GFPT2, GLUL, GNG11, GNPDA1, GNPTAB, GPNMB, GPX3, GRB10, GULP1, HDAC4, HILPDA,
HMGCS1, HMOX1, HSD17B12, HSPA6, HTATIP2, IDH1, IER3, IGFBP2, IGSF3, IL13RA2, INSIG1, INSIG2, IQGAP2, JAG1, KLHL24, KRT19, KYNU, LAMB3, LAMC2, LAMP3, LARP6, LCK, LGR5, LHFPL2, LPIN1,
LTF, MAFB, MAGEA3, MAGEA6, MAGEB2, MAOA, MAOB, MCOLN1, ME1, MERTK, MGP, MKKS, MMP12, MMP7, MMP9, MPPED2, MREG, MSMO1, MTHFD2, MXI1, MYB, NAMPT, NDFIP1, NDRG1, NEU1,
NFIL3, NFKBIB, NINL, NPC1, NR1H3, NRCAM, NRN1, NUPR1, P4HA1, PACSIN2, PAGE4, PALLD, PCOLCE2, PDGFRL, PFKP, PGD, PHYH, PITPNC1, PLAAT1, PMP22, PRAME, PRUNE1, PSAP, PTPRM, QPCT,
RAB29, RADX, RBM34, RBM47, RETREG1, RETREG2, RNFT2, RRAGD, S100A10, SCG2, SCN3A, SCPEP1, SERPINA3, SESN1, SLC1A1, SLC33A1, SLC38A6, SLC39A14, SLC39A8, SLC3A2, SLC67A1, SLC7A11, SLC7A5, SLC7A7, SLC7A8,
SMIM7, SORD, SPARCL1, SPINT2, SPRED2, SQLE, SQSTM1, STEAP1, STK26, SYBU, SYPL1, SYT17, TBPL1, TBX3, TCEAL2, TKT, TMEM135, TMEM158, TMOD1, TMPRSS3, TNFAIP6, TNFAIP8, TPD52, TPD52L1, TRAF5,
TREM1, TRIB3, TSC22D1, TSPAN4, TSPYL5, TUBB2B, TXNRD1, UCHL1, UST, VEGFA, VGLL4, VLDLR, VOPP1, WDR19, XBP1, XPOT
